Organism: Homo sapiens
Source: Enrichr library LINCS L1000 Chem Pert
Set type: genes differentially expressed after treatment with a drug or compound
Resource: https://clue.io/

Up-regulated or higher (58):
- ABCA1 (ATP binding cassette subfamily A member 1)
- ADAP1 (ArfGAP with dual PH domains 1)
- ADCYAP1 (adenylate cyclase activating polypeptide 1)
- ADRA1A (adrenoceptor alpha 1A)
- AHR (aryl hydrocarbon receptor)
- AK2 (adenylate kinase 2)
- ALDH9A1 (aldehyde dehydrogenase 9 family member A1)
- ANKRD12 (ankyrin repeat domain 12)
- AOX1 (aldehyde oxidase 1)
- APBB2 (amyloid beta precursor protein binding family B member 2)
- ARID5B (AT-rich interaction domain 5B)
- ATF2 (activating transcription factor 2)
- ATP6V1F (ATPase H+ transporting V1 subunit F)
- BAHD1 (bromo adjacent homology domain containing 1)
- BBS9 (Bardet-Biedl syndrome 9)
- BNIP3L (BCL2 interacting protein 3 like)
- C14orf93 (chromosome 14 open reading frame 93)
- CASKIN2 (CASK interacting protein 2)
- CCDC144A (coiled-coil domain containing 144A)
- CCKBR (cholecystokinin B receptor)
- CCL18 (C-C motif chemokine ligand 18)
- CCN2 (cellular communication network factor 2)
- CCP110 (centriolar coiled-coil protein 110)
- CD247 (CD247 molecule)
- CD81 (CD81 molecule)
- CFH (complement factor H)
- CLN3 (CLN3 lysosomal/endosomal transmembrane protein, battenin)
- CLN5 (CLN5 lysosomal BMP synthase)
- DHRS12 (dehydrogenase/reductase 12)
- DNAH3 (dynein axonemal heavy chain 3)
- EAPP (E2F associated phosphoprotein)
- EDA (ectodysplasin A)
- EHD2 (EH domain containing 2)
- ELAVL4 (ELAV like RNA binding protein 4)
- EP300 (EP300 lysine acetyltransferase)
- EPHB2 (EPH receptor B2)
- EPS15 (epidermal growth factor receptor pathway substrate 15)
- ERAP1 (endoplasmic reticulum aminopeptidase 1)
- FOSL1 (FOS like 1, AP-1 transcription factor subunit)
- FYN (FYN proto-oncogene, Src family tyrosine kinase)
- GNL3L (G protein nucleolar 3 like)
- HRH3 (histamine receptor H3)
- IFNA2 (interferon alpha 2)
- IL16 (interleukin 16)
- IL21R (interleukin 21 receptor)
- ITGBL1 (integrin subunit beta like 1)
- MIR9-1HG (MIR9-1 host gene)
- NIPSNAP1 (nipsnap homolog 1)
- NPAS1 (neuronal PAS domain protein 1)
- PAGR1 (PAXIP1 associated glutamate rich protein 1)
- PCMT1 (protein-L-isoaspartate (D-aspartate) O-methyltransferase)
- PLS1 (plastin 1)
- PUS7L (pseudouridine synthase 7 like)
- TCTA (T cell leukemia translocation altered)
- TRIM13 (tripartite motif containing 13)
- TSPAN3 (tetraspanin 3)
- UBR7 (ubiquitin protein ligase E3 component n-recognin 7)
- USP14 (ubiquitin specific peptidase 14)

Down-regulated or lower (46):
- ADAM22 (ADAM metallopeptidase domain 22)
- ANK2 (ankyrin 2)
- APMAP (adipocyte plasma membrane associated protein)
- ARHGAP26 (Rho GTPase activating protein 26)
- ASS1 (argininosuccinate synthase 1)
- BOP1 (BOP1 ribosomal biogenesis factor)
- C6orf62 (chromosome 6 open reading frame 62)
- CAPN10 (calpain 10)
- CARMIL1 (capping protein regulator and myosin 1 linker 1)
- CCDC15 (coiled-coil domain containing 15)
- CDADC1 (cytidine and dCMP deaminase domain containing 1)
- CDC14B (cell division cycle 14B)
- CDH18 (cadherin 18)
- CDK16 (cyclin dependent kinase 16)
- CMAS (cytidine monophosphate N-acetylneuraminic acid synthetase)
- DDX27 (DEAD-box helicase 27)
- DKFZP434A062 (uncharacterized LOC26102)
- FAM149B1 (family with sequence similarity 149 member B1)
- FZR1 (fizzy and cell division cycle 20 related 1)
- GFI1B (growth factor independent 1B transcriptional repressor)
- HLA-DRA (major histocompatibility complex, class II, DR alpha)
- HMGCR (3-hydroxy-3-methylglutaryl-CoA reductase)
- IMPDH1 (inosine monophosphate dehydrogenase 1)
- ITGA4 (integrin subunit alpha 4)
- ITGA7 (integrin subunit alpha 7)
- KCNK5 (potassium two pore domain channel subfamily K member 5)
- MAP3K4 (mitogen-activated protein kinase kinase kinase 4)
- MAPKAPK5 (MAPK activated protein kinase 5)
- MELK (maternal embryonic leucine zipper kinase)
- MLN (motilin)
- NALF2 (NALCN channel auxiliary factor 2)
- NR4A3 (nuclear receptor subfamily 4 group A member 3)
- NSUN6 (NOP2/Sun RNA methyltransferase 6)
- PARD3 (par-3 family cell polarity regulator)
- PIGH (phosphatidylinositol glycan anchor biosynthesis class H)
- PPP1R14B (protein phosphatase 1 regulatory inhibitor subunit 14B)
- PRAMEF11 (PRAME family member 11)
- PRNP (prion protein (Kanno blood group))
- SYNRG (synergin gamma)
- TADA3 (transcriptional adaptor 3)
- TAX1BP1 (Tax1 binding protein 1)
- TCP10L3 (t-complex 10 like 3 (pseudogene))
- TGFB2 (transforming growth factor beta 2)
- TMEM230 (transmembrane protein 230)
- UBE3B (ubiquitin protein ligase E3B)
- ZNF512B (zinc finger protein 512B)

Gene set: CPC015 A549 24H-quetiapine-10.0
